Set: CPC015 ASC 24H-nu7026-10.0
Species: Homo sapiens
Database: Enrichr library LINCS L1000 Chem Pert
Set type: genes differentially expressed after treatment with a drug or compound
Resource: https://clue.io/

Up-regulated or higher (32):
COL2A1 FAM234B PMS2P5 MVB12B COL6A2 CPSF4 LOX ERG28 SNHG20 AHCYL2 L1CAM CALY PRAF2 EXT1 ARID4B VCAM1 CRYGB TANC2 PARM1 ADRA1A SOX11 ST3GAL6 XK NOP14-AS1 NRXN2
AAGAB IGF1R ZKSCAN4 PTPN21 APOA1 CD4 ATP6V0E1

Down-regulated or lower (21):
- BMAL1 (basic helix-loop-helix ARNT like 1)
- ERG (ETS transcription factor ERG)
- DHRS2 (dehydrogenase/reductase 2)
- TADA3 (transcriptional adaptor 3)
- ARID1A (AT-rich interaction domain 1A)
- ALDOB (aldolase, fructose-bisphosphate B)
- CACNA1G (calcium voltage-gated channel subunit alpha1 G)
- TRPM3 (transient receptor potential cation channel subfamily M member 3)
- HBB (hemoglobin subunit beta)
- BLK (BLK proto-oncogene, Src family tyrosine kinase)
- PRKACA (protein kinase cAMP-activated catalytic subunit alpha)
- ZWILCH (zwilch kinetochore protein)
- AMZ2 (archaelysin family metallopeptidase 2)
- DNAH17 (dynein axonemal heavy chain 17)
- CASP2 (caspase 2)
- SMYD3 (SET and MYND domain containing 3)
- AMT (aminomethyltransferase)
- ATG4B (autophagy related 4B cysteine peptidase)
- B3GALT2 (beta-1,3-galactosyltransferase 2)
- ESR1 (estrogen receptor 1)
- UBE3B (ubiquitin protein ligase E3B)
